Gene list: Salicylic acid_PANC-1
Species: Homo sapiens
Database: Harmonizome dataset Tahoe Therapeutics Tahoe 100M Perturbation Atlas
Description: Salicylic acid perturbation in PANC-1 cell line (Tahoe Therapeutics)
Set type: drug perturbation
Association: gene-drug perturbation associations by differential expression of gene following drug perturbation
Measurement: gene expression by RNA-seq

Increased expression (100):
- VCL (vinculin)
- APLP2 (amyloid beta precursor like protein 2)
- MCL1 (MCL1 apoptosis regulator, BCL2 family member)
- DSCAM (DS cell adhesion molecule)
- ASPH (aspartate beta-hydroxylase)
- ZSWIM6 (zinc finger SWIM-type containing 6)
- INTS6 (integrator complex subunit 6)
- VMP1 (vacuole membrane protein 1)
- WWTR1 (WW domain containing transcription regulator 1)
- MYH9 (myosin heavy chain 9)
- ITGAV (integrin subunit alpha V)
- PLEKHG2 (pleckstrin homology and RhoGEF domain containing G2)
- HNRNPA2B1 (heterogeneous nuclear ribonucleoprotein A2/B1)
- HIVEP2 (HIVEP zinc finger 2)
- ATXN1 (ataxin 1)
- SPRED2 (sprouty related EVH1 domain containing 2)
- BRD2 (bromodomain containing 2)
- ITGB1 (integrin subunit beta 1)
- SLC4A7 (solute carrier family 4 member 7)
- PLOD2 (procollagen-lysine,2-oxoglutarate 5-dioxygenase 2)
- NUP98 (nucleoporin 98 and 96 precursor)
- ANO6 (anoctamin 6)
- CCNL1 (cyclin L1)
- TBC1D8 (TBC1 domain family member 8)
- PDLIM5 (PDZ and LIM domain 5)
- VEGFA (vascular endothelial growth factor A)
- JMJD1C (jumonji domain containing 1C)
- SEPTIN9 (septin 9)
- ANKRD11 (ankyrin repeat domain 11)
- MSN (moesin)
- EIF4A2 (eukaryotic translation initiation factor 4A2)
- FNDC3B (fibronectin type III domain containing 3B)
- ELL2 (elongation factor for RNA polymerase II 2)
- MYO1E (myosin IE)
- CTNND1 (catenin delta 1)
- AFDN (afadin, adherens junction formation factor)
- HNRNPA1 (heterogeneous nuclear ribonucleoprotein A1)
- RBM39 (RNA binding motif protein 39)
- RRM2 (ribonucleotide reductase regulatory subunit M2)
- EGR1 (early growth response 1)
- ATF6 (activating transcription factor 6)
- SLC7A11 (solute carrier family 7 member 11)
- NCEH1 (neutral cholesterol ester hydrolase 1)
- HERC4 (HECT and RLD domain containing E3 ubiquitin protein ligase 4)
- ZNF644 (zinc finger protein 644)
- HNRNPH1 (heterogeneous nuclear ribonucleoprotein H1)
- SAMD4B (sterile alpha motif domain containing 4B)
- HUWE1 (HECT, UBA and WWE domain containing E3 ubiquitin protein ligase 1)
- SUPT5H (SPT5 homolog, DSIF elongation factor subunit)
- PRELID2 (PRELI domain containing 2)
- ZFAND3 (zinc finger AN1-type containing 3)
- HDAC9 (histone deacetylase 9)
- ZFP36 (ZFP36 zinc finger CCCH-type)
- OGT (O-linked N-acetylglucosamine (GlcNAc) transferase)
- SLC38A2 (solute carrier family 38 member 2)
- SMAD3 (SMAD family member 3)
- GBE1 (1,4-alpha-glucan branching enzyme 1)
- GCNT2 (glucosaminyl (N-acetyl) transferase 2 (I blood group))
- PPP6R3 (protein phosphatase 6 regulatory subunit 3)
- CNOT1 (CCR4-NOT transcription complex subunit 1)
- YAP1 (Yes1 associated transcriptional regulator)
- AKT2 (AKT serine/threonine kinase 2)
- PSME4 (proteasome activator subunit 4)
- PICALM (phosphatidylinositol binding clathrin assembly protein)
- ACTR3 (actin related protein 3)
- WEE1 (WEE1 G2 checkpoint kinase)
- DENND5A (DENN domain containing 5A)
- SETD5 (SET domain containing 5)
- NFAT5 (nuclear factor of activated T cells 5)
- SFTPA2 (surfactant protein A2)
- HOMER1 (homer scaffold protein 1)
- HSPA9 (heat shock protein family A (Hsp70) member 9)
- OGA (O-GlcNAcase)
- ADAM10 (ADAM metallopeptidase domain 10)
- KTN1 (kinectin 1)
- UBAP2 (ubiquitin associated protein 2)
- PITPNC1 (phosphatidylinositol transfer protein cytoplasmic 1)
- ABTB2 (ankyrin repeat and BTB domain containing 2)
- UBR4 (ubiquitin protein ligase E3 component n-recognin 4)
- SMYD3 (SET and MYND domain containing 3)
- TOP1 (DNA topoisomerase I)
- HNRNPA3 (heterogeneous nuclear ribonucleoprotein A3)
- CUL3 (cullin 3)
- PPP3CA (protein phosphatase 3 catalytic subunit alpha)
- JUN (Jun proto-oncogene, AP-1 transcription factor subunit)
- STC2 (stanniocalcin 2)
- DIAPH1 (diaphanous related formin 1)
- ARIH1 (ariadne RBR E3 ubiquitin protein ligase 1)
- EPB41L2 (erythrocyte membrane protein band 4.1 like 2)
- THOC2 (THO complex subunit 2)
- FERMT2 (FERM domain containing kindlin 2)
- PIK3R3 (phosphoinositide-3-kinase regulatory subunit 3)
- STK40 (serine/threonine kinase 40)
- EHBP1L1 (EH domain binding protein 1 like 1)
- RSRC2 (arginine and serine rich coiled-coil 2)
- EPC2 (enhancer of polycomb 2)
- MED13L (mediator complex subunit 13L)
- FLNB (filamin B)
- CA8 (carbonic anhydrase 8 (inactive))
- LAMC1 (laminin subunit gamma 1)

Decreased expression (100):
AKAP12, RPS16, VIM, GAPDH, AHNAK, HSPA5, PTMA, SLC35F3, HSP90B1, FBL, THSD4, HSPG2, TANC2, SBF2, AFAP1, ATG7, RPL35A, S100A6, EEPD1, KCNMA1, RPLP1, PDIA3, RNF220, MYOF, RPLP2,
KCNQ5, TMSB10, DIAPH2, LOC112694756, EGFR, SERPINE1, RPS24, HIVEP3, HM13, CANX, CARD18, PKM, HSP90AB1, PGK1, SEPTIN7, ENO1, CTSD, RPS5, MAP4, HSPD1, HMGA2, P4HB, ZNF780B, NHSL1, RPLP0,
ZCCHC7, RPL11, FMNL2, CD44, PSMC4, EHBP1, BMERB1, PRG2, RPS27A, RPL12, HMGB1, ZNF546, PRSS23, MTHFD1L, ZMYND8, AP3B1, RPS25, RPL26, FTL, RPL27A, HSP90AA1, KRT19, CDCP1, EIF3K, FBXO17,
RPL8, RACK1, RPS8, RPS21, GNAS, ACTG1, ATP5F1B, CAVIN1, PFN1, TAS2R14, RPL34, CDK6, TNS3, TMEM123, CCND1, ERRFI1, GOLGA4, RPS14, PTPRF, IFITM3, HMGA1, HNRNPL, EIF2AK1, ST3GAL3, ARID4B
